Gene list: Mettl6 Trna M3C Methyltransferase GSE144866 1
Species: Mus musculus
Database: Enrichr library RNAseq Automatic GEO Signatures Mouse
Study: GSE144866
Set type: genes differentially expressed between conditions of a GEO RNA-seq study

Up-regulated or higher (250):
9930111J21Rik2, Abcb1a, AC132444.6, AC182748.3, Acox3, Adamts9, Adap1, Adgrg6, Agrn, Ahnak, AI464131, Akap9, Ank2, Aox3, Ap1s3, Apc, App, Arhgap21, Atg16l2, Atp2a2, Atrx, AU018091, Bltp1, CAAA01093181.2, Cadm1,
Caps2, Ccdc107, Ccn1, Ccn2, Cd109, Cd24a, Cd38, Cd55, Cd81, Celsr1, Chd6, Cmah, Cmtm6, Cmtm7, Col18a1, Creb5, Crebbp, Crim1, Crtap, Csnk2a1-ps3, Cyp2b23, Daam1, Ddr2, Dennd1b, Dgkh,
Dhx16, Diaph1, Dido1, Dnmt3b, Dst, Dync1h1, Eda2r, Eng, Epha2, Epha4, Ephx2, Etl4, Etv1, F2r, Fat1, Fgd4, Fgfr2, Flna, Flnb, Flvcr2, Fn1, Focad, Gabbr1, Galnt6, Gapdhrt,
Gask1b, Gja1, GM10040, Gm13034, Gm13230, Gm13722, Gm14401, Gm14412, Gm16503, Gm17131, Gm17132, GM21750, GM21833, GM21897, GM21962, Gm28661, Gm3052, Gm37102, Gm37515, Gm42669, Gm42718, Gm42785, Gm42857, Gm42927, Gm43498,
Gm43540, Gm43960, Gm44578, Gm44715, Gm45038, Gm9742, GM9864, Gpc4, Gpr107, Grk1, Gsto1, Hs6st1, Hspg2, Htra1, Icam1, Ifitm3, Ift80, Iqgap1, Iqgap3, Itgav, Itgb5, Jam2, Kit, Kmt2a, Kmt2b,
Lama1, Lama5, Lamc1, Laptm5, Limch1, Lmo7, Lnpep, Lrp1, Lrp2, Lrp4, Lrpap1, Macf1, Mfge8, Mfsd1, Mki67, Mme, Mmrn2, Ms4a6d, mt-Atp6, mt-Cytb, mt-Nd1, mt-Nd2, mt-Nd4, mt-Nd4l, mt-Nd5,
mt-Nd6, Psap, Ncstn, Neb, Nid1, Nid2, Nlrp12, Noct, Nodal, Nopchap1, Notch1, Nptx2, Or51ab3, Pabpc1, Pam, Pcnt, Pcsk6, Pdgfa, Pdgfc, Pdia3, Pex3, Pgap1, Piezo1, Pign, Plekhg1,
Plk2, Plod2, Plxdc2, Plxnb2, Pnpla8, Ppp1r10, Prex2, Pkd2, Pros1, Prtg, Psg16, Ptges, Ptpn14, Ptprf, Ptprg, Rbm4b, Reg2, Rhox5, Rnf125, Scube3, Sema4b, Sgip1, Sgms1, Slc25a20, Slc25a36,
Slc2a1, Slc38a2, Slc38a6, Slc44a1, Slc4a2, Slc5a1, Slc5a6, Slc6a8, Slc7a2, Slc7a3, Slit2, Spen, Srrm2, Stt3b, Susd6, Svil, Sycp1, Taf1d, Tcte2, Tenm4, Ticrr, Tmem131, Tmem47, Tmem59, Tmem72, Tmppe,
Tmtc3, Tnfrsf19, Tnfrsf22, Tpk1, Tpp1, Trim39, Ttn, Unc13b, Utrn, Vcan, Vmn2r55, Wls, Zdhhc15, Zdhhc21, Zfp1009, Zfp202, Zfp488, Zfp57, Zfp600, Zfp697, Zfp758, Zfp936, Zfp951, Zfp982

Down-regulated or lower (250):
Pes1, Pold2, Gstp2, H3c3, H3c13, Ywhae, H1f2, Xlr3a, Ppfibp1, Cct7, Txndc17, Mtap, Ipo8, Sinhcaf, H2bc18, Gm19680, Hint1, H2bc22, Psmd11, Dnajc2, H3c1, Psmd7, Strap, Vcp-rs, Fnta,
Xtbd1, Kpnb1, Ccdc117, Eif3d, Uba3, Utp6, Fignl1, Nop2, Pno1, Scd1, Top2a, H4c16, H2bc3, Chchd3, Eri1, Rfc1, Gapdh, Mob1a, H3c7, Aatf, Mrpl45, Rab11fip4, Mtmr7, Ttc1, H2bc12,
Rpa1, Kars1, Gm13690, H4c17, Mthfd2, Ak4, Serbp1, Eif5a, H3c11, Tmem209, Gm14681, Xrcc6, Rab1a, Dppa3, H2az1, Srp54a, Nipsnap1, Nip7, Glod4, Shmt1, Nbr1, Thoc5, Syce2, Prmt7, Cfdp1,
Rimklb, Kpna2rt, Psmc5, Ppp2ca, Ybx3, Prdx1, Lig3, Bltp2, Ruvbl1, Hnrnpf, Gm15500, Gm13237, Gtpbp10, H4c1, H3c8, Nars1, H4c4, Utp4, GM11518, Psma4, H2ac11, Gm6136, Rpn1, Gm8797, Rpl13,
Mis12, Rpl23, Gars1, Calm2, Mybbp1a, Nes, Anxa6, Acsl1, Hmgb2, Rai14, Slc25a13, H3c15, Tnpo3, Ywhaq-ps3, Ube2z, Psip1, Rpl17-ps8, Cdk5rap3, Snx2, Cbx1, Stip1, Bms1, Anxa4, H2bc7, Krcc1,
H4c12, H2ac25, Hnrnpab, Crk, Elavl1, Rfwd3, H1f5, Eftud2, Thumpd3, Skp1, Abce1, Capza1, Capn5, Dhx40, Npm1, Usp39, Drg1, Fkbp4, Rps27a, Ezh2, Fxr2, Acly, Nae1, Ddx19b, Cmas,
Tax1bp1, Psmb6, H4c3, Gtf2e2, Cct5, Vat1, Rpl26, Gemin5, Ap1g1, Cog4, Cfap36, Stxbp2, Cnbp, Tpi1, Arhgdia, Vdac3, Rad50, RP23-325D10.3, Kbtbd8, H4c2, Psmd12, Pcm1, Asns, H1f1, Trim37,
Tmf1, Ddx42, Srp68, Smarca5, Ccdc43, Cops3, Snrpn, Vdac1, Nup133, Tcf25, Bhmt2, Cct4, AC245272.1, Mcm2, H2bc8, Gm10053, Cdyl2, Rps4l, Nup85, Hspa4, Smyd1, Nanog, Copg2, Gm7899, H2ac19,
G3bp1, Slc25a4, Wrn, Bhmt, Lefty2, Nup93, Eif3m, Cct8, Dnaja2, Lonrf1, Htatsf1, Pank3, Zfp42, Rpl19, Tigar, Heatr3, Tfdp1, Eif4a1, Tuba3a, Cbx3, Acaca, Lars1, Rabep1, Wwc2, Esco2,
Fancd2, H1f4, Aars1, Psmd2, Mettl6, Eif4enif1, Ppia, Metap2, Chmp3, Dmgdh, Copg1, Nudc, H3c4, Trnt1, Cyb5b, Plekha8, Psme3, Rpl32, Ap2b1, Usp22, Noazfp, Ahcyl, Tuba1a, Map7d2, Pot1a
